Organism: Homo sapiens
Source: Enrichr library LINCS L1000 Chem Pert
Set type: genes differentially expressed after treatment with a drug or compound
Resource: https://clue.io/

Up-regulated or higher (97):
BICD2 AP3S2 SPICE1 ANXA2P2 CLU DPM2 ACHE MARS1 CARMIL1 BLOC1S1 CNDP2 CLN3 FPGS AK2 DENR CCDC91 CEP85 DTNA ARHGAP19 BNIP3 PRLH H2BC21 GPD2 ABCE1 OSBPL7
CCDC144A GAPDH PRKCI ADAR IGF1R AKT3 CCNA2 CLN5 BHLHE40 DDR1 CALY ASB4 GREM1 CD40 GABBR1 BRD3OS ZNF132 AKIRIN2-AS1 PLS1 ITGB1BP2 CPNE6 ETF1 ATP6V0E1 ESR1 UGDH
ARHGAP22 GYG2 AGRN IFT81 CACYBP CD163 KLK13 PECR ACOT9 DPT IDUA CFH GTPBP8 CHN2 ARID4B ANXA2P1 AMOT AKR1A1 CAD HAVCR1 BBX DEFB1 CYLD RASGRF1 CARD10
DDX31 ATG12 IL27RA CDC42EP1 TM4SF1 HESX1 NALF2 FBXO24 ADH5 HOXB8 PPP2R5D IDH2 APOE ADCYAP1 PTK2B CGREF1 CD33 ALPG NOTCH1 ITGB6 GHR CAPRIN1

Down-regulated or lower (14):
- DUSP4 (dual specificity phosphatase 4)
- SMC4 (structural maintenance of chromosomes 4)
- RPS6 (ribosomal protein S6)
- TGFBR2 (transforming growth factor beta receptor 2)
- CCNC (cyclin C)
- FXYD3 (FXYD domain containing ion transport regulator 3)
- WASHC3 (WASH complex subunit 3)
- FKBP4 (FKBP prolyl isomerase 4)
- GMIP (GEM interacting protein)
- TUBB6 (tubulin beta 6 class V)
- PDE4DIP (phosphodiesterase 4D interacting protein)
- UBE3C (ubiquitin protein ligase E3C)
- C8orf44 (chromosome 8 putative open reading frame 44)
- ASGR1 (asialoglycoprotein receptor 1)

Gene set: CPC019 MCF7 24H-BRD-K99502566-10.0
